Organism: Homo sapiens
Source: Enrichr library LINCS L1000 Chem Pert
Set type: genes differentially expressed after treatment with a drug or compound
Resource: https://clue.io/

Up-regulated or higher (127):
BBIP1, ALMS1, CYP51A1, CCKBR, CRADD, HMOX2, GTF2E2, TMEM97, IKBKB, C1QA, APBB2, FPGS, PLPBP, PSEN1, CASQ2, SLC14A2, CNNM3, CLDN15, CTBP2, FOXC2, ESRRA, CRAT, CCNA2, ELOC, BMP10,
RADX, BTD, APBA1, SEC22B, NAXD, ALDH7A1, DNAJB1, GOLGA1, ST6GAL1, AGBL2, TAF7L, ARL4D, CEP72, BAX, FOSL2, STUM, DRP2, TALDO1, CEACAM3, FKBP3, ERN1, C11orf71, PRCP, MEST, ZNF586,
MAP3K4, ITGB4, ATG12, PHGDH, DYRK1A, CALCRL, IGHM, RHOV, ISOC1, KLHL21, ARHGAP28, DECR1, APOE, DSG2, AQP4, PRY, COL1A1, ETV2, C1orf35, ATP6V0A2, COL18A1, EXOG, PLS1, COL11A2, ARFIP2,
DST, CDKN2A, AP3S2, EIF2D, HES1, ETAA1, GADD45A, TEDC2, DMWD, REX1BD, PTBP2, COCH, CCDC144A, OGFOD1, C2orf72, DNAH3, ACKR4, CCNA1, GRN, HERC6, ESYT1, DDX60, CA12, GYG2, CTNNA1,
PAGR1, BCL6, EPS8L1, GORASP2, CD44, KHDRBS3, MKNK1, IKBKE, DHRS7, AMACR, NOP16, KAT7, PROS1, ASPH, ALG8, FBXO24, CA5BP1, CTBP1, CORO1A, EPOR, ARIH1, PATJ, RETREG2, BMP15, HSPH1,
CPN2, ACOX3

Down-regulated or lower (86):
- KRT5 (keratin 5)
- HMOX1 (heme oxygenase 1)
- CYTH1 (cytohesin 1)
- AMACR (alpha-methylacyl-CoA racemase)
- ASMT (acetylserotonin O-methyltransferase)
- CASP3 (caspase 3)
- ANKRD12 (ankyrin repeat domain 12)
- BBIP1 (BBSome interacting protein 1)
- CYP2A7P1 (cytochrome P450 family 2 subfamily A member 7 pseudogene 1)
- BHLHE40 (basic helix-loop-helix family member e40)
- CACNA1I (calcium voltage-gated channel subunit alpha1 I)
- EP300 (EP300 lysine acetyltransferase)
- SH3BP5 (SH3 domain binding protein 5)
- ARHGAP25 (Rho GTPase activating protein 25)
- FXYD7 (FXYD domain containing ion transport regulator 7)
- ELAVL1 (ELAV like RNA binding protein 1)
- ARHGAP32 (Rho GTPase activating protein 32)
- ERAP1 (endoplasmic reticulum aminopeptidase 1)
- CASKIN2 (CASK interacting protein 2)
- AHNAK (AHNAK nucleoprotein)
- ARID4B (AT-rich interaction domain 4B)
- COMT (catechol-O-methyltransferase)
- EIF2AK1 (eukaryotic translation initiation factor 2 alpha kinase 1)
- NUSAP1 (nucleolar and spindle associated protein 1)
- EHMT1 (euchromatic histone lysine methyltransferase 1)
- LMX1B (LIM homeobox transcription factor 1 beta)
- CDHR1 (cadherin related family member 1)
- ARB2A (ARB2 cotranscriptional regulator A)
- ASGR1 (asialoglycoprotein receptor 1)
- HS6ST1 (heparan sulfate 6-O-sulfotransferase 1)
- CD81 (CD81 molecule)
- LINC01565 (long independently transcribed non-coding RNA 1565)
- ASCL3 (achaete-scute family bHLH transcription factor 3)
- TIMP3 (TIMP metallopeptidase inhibitor 3)
- HOXA11 (homeobox A11)
- KBTBD2 (kelch repeat and BTB domain containing 2)
- ABHD2 (abhydrolase domain containing 2, acylglycerol lipase)
- CAMK2G (calcium/calmodulin dependent protein kinase II gamma)
- CCL5 (C-C motif chemokine ligand 5)
- DPY19L2P2 (DPY19L2 pseudogene 2)
- NAV2 (neuron navigator 2)
- DNASE1L1 (deoxyribonuclease 1 like 1)
- DMAC2L (distal membrane arm assembly component 2 like)
- STAT5B (signal transducer and activator of transcription 5B)
- ADA (adenosine deaminase)
- CDC14A (cell division cycle 14A)
- DCAF11 (DDB1 and CUL4 associated factor 11)
- B3GALT1 (beta-1,3-galactosyltransferase 1)
- CLN3 (CLN3 lysosomal/endosomal transmembrane protein, battenin)
- PCLAF (PCNA clamp associated factor)
- ERLIN1 (ER lipid raft associated 1)
- MLEC (malectin)
- GAS2 (growth arrest specific 2)
- CEP135 (centrosomal protein 135)
- CREB1 (cAMP responsive element binding protein 1)
- TUBB6 (tubulin beta 6 class V)
- CISD1 (CDGSH iron sulfur domain 1)
- DNAI2 (dynein axonemal intermediate chain 2)
- PCM1 (pericentriolar material 1)
- AKR1C1 (aldo-keto reductase family 1 member C1)
- GPR137 (G protein-coupled receptor 137)
- NPRL3 (NPR3 like, GATOR1 complex subunit)
- SMNDC1 (survival motor neuron domain containing 1)
- ATG9A (autophagy related 9A)
- KNOP1 (lysine rich nucleolar protein 1)
- ASXL2 (ASXL transcriptional regulator 2)
- DPYSL4 (dihydropyrimidinase like 4)
- ACSBG1 (acyl-CoA synthetase bubblegum family member 1)
- NOX4 (NADPH oxidase 4)
- CGGBP1 (CGG triplet repeat binding protein 1)
- ATXN1 (ataxin 1)
- PNMA2 (PNMA family member 2)
- XBP1 (X-box binding protein 1)
- CAPZA2 (capping actin protein of muscle Z-line subunit alpha 2)
- BDH2 (3-hydroxybutyrate dehydrogenase 2)
- KNG1 (kininogen 1)
- BIN1 (bridging integrator 1)
- INVS (inversin)
- CUL9 (cullin 9)
- GPATCH1 (G-patch domain containing 1)
- AKAP13 (A-kinase anchoring protein 13)
- PHKB (phosphorylase kinase regulatory subunit beta)
- DAXX (death domain associated protein)
- AP1M2 (adaptor related protein complex 1 subunit mu 2)
- EMC7 (ER membrane protein complex subunit 7)
- AURKA (aurora kinase A)

Set: CPC009 HCC515 6H-vorinostat-10.0
